Organism: Rattus norvegicus
Source: Enrichr library DrugMatrix
Set type: genes differentially expressed in rat or human cells and tissues after a compound
Resource: https://ntp.niehs.nih.gov/drugmatrix/

Up-regulated or higher (287):
A2m, Abca8a, Abcb11, Abhd2, Acaa1b, Acad8, Adora3, Auh, Aif1, Ak2, Amacr, Anpep, Apcs, Apoa2, Apoa5, Araf, Arf5, Asgr1, Asgr2, Asic4, Aspg, Tat, Atp5mc2, Azgp1, Baat,
Banf1, Bcas2, Bri3, Bsg, C13h1orf115, C1qa, C1qb, C1qc, C1s, C2, C3, C4bpa, C4bpb, C9, Ccl6, Ccs, Cd302, Cd36, Cd63, Cd74, Cebpa, CES5, Cfi, Chst10, Clec4a3,
Clec4f, Clic2, Clta, Clu, Col18a1, Cp, Cpb2, Cpq, Cpt1a, Csrp1, Ctla2a, Ctsc, Ctsh, Ctss, Cxcl1, Cyp2a2, Cyp7a1, Cyp8b1, Dapk1, Dcxr, Decr1, Degs1, Depp1, Dnajc3, Dusp2,
Dynll1, Ebp, Ebpl, Eci3, Eef1b2, Ehhadh, Lbp, Enpp2, Erp29, F10, F5, Fabp1, Fah, Fbp1, Fcgr3a, Fcna, Fgb, Fh, Fkbp1a, Fmo5, Foxa3, Gc, Gcgr, Gdf15, Ghdc, Gjb1,
Glod5, Gne, Gngt2, Gnmt, Grhpr, Grn, Gtf2b, Gys2, Hao2, Herpud1, Higd2a, Hmox1, Hoga1, Hp, Hpn, Hsd17b2, Hsd17b6, HSD3B, Hspa8, Htra1, Iah1, Ibsp, Icam1, Irf7, Isoc2b,
Isyna1, Itih3, Itih4, Jade1, Jak3, Kcna2, Kdelr1, Khk, Klf15, Pnp, Klkb1, Kmt2b, Lamp1, Lcat, Lcn2, Lgals3bp, LOC100910973, Lrp1, Lurap1l, Lyz2, Mag, Masp2, Mat1a, Mbl1, Mfsd2a,
Mgat4b, Mrpl9, Mrps23, Msrb1, Msrb2, Mtarc2, Myh9, Ndufaf8, Nherf1, Ninj1, Nlgn2, Nme2, Nop53, Npc2, Nptxr, Nqo1, Nr0b2, Nrbp2, Nupr1, Oaf, Oas1k, Orm1, Os9, Oxa1l, P4hb,
Pabir1, Pbld1, Pcmtd2, Pcolce, Pcsk7, Pdcd2, Pdia5, Pecr, Pfdn5, Pip5k1c, Pklr, Plaat3, Plac8, Plekhb1, Plg, Polg2, Polr2i, Popdc2, Ppcs, Ppm1f, Ppp1ca, Ppp1cc, Proc, Prph, Prxl2b,
Psmb10, Psmb7, Psmb9, Psme1, Rab11b, Rab17, Raly, Rarres2, Rcl1, Rdh5, Retreg1, Retsat, RGD1309362, Rida, Rnaset2, Rnd2, Rnf139, Rpl29, Rpl6, Rps10, Rpsa, Rrp7a, RT1-Da, S100a9, Sar1b,
Sars1, Scp2, Sdc2, Sdf2l1, Sds, Sec22b, Serpina10, Serpina11, Serpina3n, Serpina7, Serping1, Sert1, Slc19a2, Slc22a7, Slc25a10, Slc25a20, Slc27a2, Slc37a4, Slc38a3, Slc38a4, Slc44a4, Slc48a1, Slpi, Smad5, Smim14,
Smpd1, Srd5a1, Srsf5, Stap2, Stat3, Stmp1, SULT1C1, Tacr1, Tars1, Tcea3, Tgm2, Tm4sf4, Tmem14c, Tmem150a, Tmem176a, Tmem205, Tmem86a, Tnf, Tnfrsf1a, Tnfrsf9, Tnfsf12, Tob2, Tor1a, Trappc6a, Trir,
Tspan12, Txn1, Txndc15, Tyrobp, Ugp2, Unc5a, Usp2, Vmp1, Vps51, Vtn, Wfdc2

Down-regulated or lower (313):
Cyp3a23-3a1, Apoa1, Serpina3m, Anp32a, Sod2, Acsl4, Ndufb11, Gamt, Katnbl1, Cmbl, G6pc1, Adh1c, Spcs3, Atf3, Tst, Ephx2, Acaa2, Insig2, Adipor2, Cdh1, Fahd2a, Pcca, Vdac3, Dhtkd1, Me1,
Psma5, Acadm, Crot, Ndufb7, Fetub, Psme4, Nr1h4, Dlat, Cdo1, Rps15, Ankrd13c, Pigr, Sc5d, Slc6a13, Shmt2, Bkgd, Tgoln2, Tubb4b, LOC685548, Ubqln1, Rpl39, Pgrmc1, Arg1, Eif2s1, Tsku,
Swi5, Hmgn1, Cavin3, Pfkfb1, Fos, Rnf10, Clpx, Rps19, Sod1, Dlc1, Vdac2, Tpt1, Psmb3, Psma4, Rps8, St3gal6, Tfrc, Adtrp, Peli1, Cxcl12, Canx, Jun, Apoc1, Pdia3, Crem,
Lage3, Mrps35, Btf3, Ephx1, Rbbp7, Gclm, Magt1, Son, Slc25a25, Pgk1, Furin, Ndufa5, Hrg, Trak1, Ubl3, Cxxc5, Pitpnb, Mif, Fmo1, Ddx6, Steap3, Urah, Comt, Zfp36l1, Ppa1,
Prdx4, RGD1565157, Atp6ap2, Pmpca, Ca3, Cyp1a2, Nfe2l2, Xpo7, Bag3, Akr1c14, Tent2, Tcp1, Upb1, Eif5b-ps1, Atp5f1c, Ptgr1, Akr1a1, Sult1e1, Cdkn1a, Ldha, As3mt, Hmgcr, Maob, Pxmp2, Acadl,
Hspe1, Stt3b, Cyp2c22, Ccdc47, Osgin1, Selenoi, Ppp1r3c, Adi1, Serpind1, Wbp1l, Arf4, Immt, Pts, Cisd1, Pttg1ip, Mal2, Bmal1, Aldh6a1, LOC302085, Prodh1, Ndufb10, Rps6, Babam2, UGT1A6, Nsun2,
Csad, LOC100125365, Arhgef19, Acat1, Hprt1, Chka, Secisbp2l, G0s2, Mpc1, Snrnp25, Gsta2, Pgam1, Akr7a3, Pnrc1, Gda, Cdipt, Stac3, Zfand6, Lrpap1, Slc25a30, Abat, Uqcrc2, Hspb3, Glyatl2, Cbs,
Cela1, Macrod1, Rps3a, Lipc, Nsdhl, Mdh2, Avpr1a, Snw1, Cth, Ube2b, Rpl23, Ier2, Uox, Nnt, Enpp3, Btg2, Sec11a, Pmvk, Acy1, Fasn, Nr1h3, Atp5mc3, Alcam, Vegfa, Bckdhb,
Rpl10a, Dpp4, Dynlt3, Sult2a1, Rps17, Hacl1, Pck1, Rpl10, Ethe1, Gbe1, Ahcy, Prdx1, Acly, Mgmt, Fam98a, Cyb5a, Sparc, Dab2ip, Isca2, Cpne3, Use1, Gars1, Otc, Psmd2, Cyp4f6,
Pdk4, Slco2b1, LOC120101643, Mfn2, Prodh2, Lhpp, Atp5mc1, Ndufv2, Ddc, Rbp1, Hnrnpk, Mrps7, Lman1, Slco1a1, Chmp5, Hspa5, C1qbp, Aox1, Alb, C17h6orf62-ps1, Amfr, Fabp7, Rps11, Mrfap1, Fth1,
Aadac, Nfib, Cyp17a1, Cyp2e1, Cyp2c6, Sult1a1, Mgst1, Ergic1, Kynu, Myo1b, Plk2, Echs1, Serf2, Gstm1, Gsta3, Cyp2f4, Serp1, Apoe, Gadd45a, Adora1, Usp38, Pemt, Aldh3a2, Atp5f1a, Cox7b, Serpina3c,
Psmc2, Rpl32, Ces1c, Slc39a4, Ugt2b15, Dio1, Tmed9, Znrf1, Dgat2, Osbp, H1f0, Rab6a, Dmgdh, Akr1d1, Klf6, Fbxo9, Creg1, Pon1, Rnase4, Pah, Glul, Cyp2c11, Nrep, Msl2, Fads1,
Tmed7, Atp5po, Slc7a9, Cycs, Ndufb5, Gclc, Slc22a1, Gk, Rpl12, Pebp1, Atp5pb, Psmg1

Gene set: 4-Octylphenol-450 mg/kg in Corn Oil-Rat-Liver-3d
